Set: CPC012 PC3 24H-BRD-K56196992-10.0
Species: Homo sapiens
Database: Enrichr library LINCS L1000 Chem Pert
Set type: genes differentially expressed after treatment with a drug or compound
Resource: https://clue.io/

Up-regulated or higher (126):
KCNJ3 NRTN IFT74 ZSWIM1 PMP22 CACNG5 PHGDH GRK6 CNMD NUP62 ATXN10 GOLGA1 KCNAB1 TCP11L1 OGFRL1 RENBP IRS1 CDC14A AASS CYP1A2 DAPK1 ZWILCH ELK1 CLEC4A DPM2
ETV2 AKAP10 ST3GAL6 CCND1 NR2F6 PNLIPRP2 LAMA1 TCF20 OCEL1 PRR14 ISYNA1 KLRC3 CTBP2 ARHGAP19 APOE TDRD3 CA4 NOS3 DLEC1 CAPN10 DST MAP4K1 IKBKE COPS8 PTPRC
KIF18B CLDN18 NEU2 CCDC144A TANC2 DCAF11 NPBWR2 C1QA AKR1C2 EPS8L1 IL16 FOXC2 L1CAM CEP72 KIT FERMT2 ATF1 ITPR1 PTPRO NOX4 CREB1 ATP1A1 ZWINT ALDH3A2 MTMR1
PTK2B AHCYL2 EPS8 EN2 PPP6R1 UGT8 PIP4K2A DPT CEP85 MGRN1 ATXN2L DUSP22 BEX4 NPTN HLA-DRA GSAP RARB AP1S1 ARHGAP22 CAPN9 CORO1A GINS2 PLS1 ADCK2 ADH5
CALU KCNK5 IKBKB HDAC6 HNRNPH3 POGLUT2 ANXA11 KIF5C ITGB3 FEZ2 C1QB RRAGA ADAR SIGLEC8 PMPCA PRAMEF11 ITSN1 STUM DKK3 ATP2B1 ASAP3 ASMTL ANK1 SYTL2 OR2B2
TALDO1

Down-regulated or lower (93):
MAPKAPK2, ELAVL1, MROH9, LSR, C6orf62, BTC, ASB1, BABAM2, UBE3C, ANKRD2, VPS72, HNRNPC, ARL1, TOP2A, ELMO1, FBN1, IARS2, CD84, JMJD6, TMEM267, GAP43, CRB1, CAPZB, ALMS1, CDS1,
ADAM5, STAT5B, GFI1B, BCAT1, ANXA3, C9, GAPDH, BGN, KHDC4, EED, CNOT4, FBXW7, GMIP, PCM1, LAGE3, GNPDA1, EBAG9, ADCY1, DAXX, MMP2, ATP6V1D, FERMT2, CHD9, LYRM1, APAF1,
FKBP1A, EHBP1, CBS, RPS6, ARHGEF40, B3GALT1, BMP7, CYP1A1, RECK, SH3BP5, PAK6, DDOST, ACTR5, HRH3, CDV3, ADGRE3, RLBP1, GNAS, GK, CASP3, CARD10, DEGS1, GABRG2, OXCT1, TMCO1,
ATG2B, TFDP1, CDKN1C, SCRN1, KYAT3, MYBL2, DMAC2L, GINS1, PSME2, H2AC8, IFNA2, DDX3X, CIAO3, TIMM17B, ZC2HC1C, TSPAN4, CDK5RAP3, ABHD17A
